Organism: Homo sapiens
Source: Harmonizome dataset LINCS L1000 CMAP Signatures of Differentially Expressed Genes for Small Molecules
Set type: small molecule perturbation
Association: gene-small molecule associations by differential expression of gene following small molecule perturbation
Measurement: gene expression by L1000 assay

Increased expression (39):
1060P11.3 ARC CCDC92 CD163 CDKN1A COL1A1 DCN DNAJB1 DNAJB9 EPHX1 FOXG1 GADD45A HERPUD1 HMOX1 HSPA6 HSPH1 IER5 IFRD1 JUN JUNB LTB MAN1A1 MEF2C MT1M MUC5B
NCOA3 PDGFRA PKIA PMAIP1 PPM1D PPP1R15A SAT1 SQSTM1 STAR SULT1A1 TXNL4B TXNRD1 UCHL1 ZFP36

Decreased expression (62):
ACP6, ADGRG6, ALCAM, ANXA3, AREG, ARHGAP29, ATP6V0E1, AURKA, BUB1, CCND1, CCNF, CD59, CDC25B, CDC42EP3, CENPA, CHRDL1, DKK1, DLGAP5, ERBB3, EREG, EXOSC4, GPRC5A, H1-0, HEATR1, HMGA2,
IER3, IFITM3, IGF1R, IGFBP3, INPP4B, ITGA3, JADE2, KANK1, KLF9, LPL, MAGEA12, MAGEA3, MAGEA6, MGLL, MOK, MX2, NETO2, NFIB, PLAAT3, PLK1, PLPP2, PRSS23, RPL27A, RPS11, SMAD3,
SORD, SORL1, SPRY2, SYNM, THBS1, TIPARP, TM4SF1, TMEM185B, TNFRSF21, TOP2A, TSEN2, WWTR1

Gene set: BRD-A63583287_-666_A375_6.0_h_10.0_um
